Gene list: CPC004 VCAP 6H-diethylstilbestrol-10.0
Species: Homo sapiens
Database: Enrichr library LINCS L1000 Chem Pert
Set type: genes differentially expressed after treatment with a drug or compound
Resource: https://clue.io/

Up-regulated or higher (29):
- GUF1 (GTP binding elongation factor GUF1)
- CASP1 (caspase 1)
- ATP9A (ATPase phospholipid transporting 9A)
- PPP2R5D (protein phosphatase 2 regulatory subunit B'delta)
- GCAT (glycine C-acetyltransferase)
- NPC1 (NPC intracellular cholesterol transporter 1)
- CPNE6 (copine 6)
- BABAM2 (BRISC and BRCA1 A complex member 2)
- CASP10 (caspase 10)
- HLA-DRA (major histocompatibility complex, class II, DR alpha)
- NOP14-AS1 (NOP14 antisense RNA 1)
- CD209 (CD209 molecule)
- DKC1 (dyskerin pseudouridine synthase 1)
- NALF2 (NALCN channel auxiliary factor 2)
- RXYLT1 (ribitol xylosyltransferase 1)
- ANXA11 (annexin A11)
- REEP5 (receptor accessory protein 5)
- AP2S1 (adaptor related protein complex 2 subunit sigma 1)
- RFX5 (regulatory factor X5)
- ASMT (acetylserotonin O-methyltransferase)
- PSMG1 (proteasome assembly chaperone 1)
- GPATCH8 (G-patch domain containing 8)
- CDC42EP1 (CDC42 effector protein 1)
- CORIN (corin, serine peptidase)
- CDC42BPA (CDC42 binding protein kinase alpha)
- ANGPT2 (angiopoietin 2)
- IPO7 (importin 7)
- CENPE (centromere protein E)
- CALU (calumenin)

Down-regulated or lower (42):
- AARS1 (alanyl-tRNA synthetase 1)
- AASS (aminoadipate-semialdehyde synthase)
- ADCY1 (adenylate cyclase 1)
- ANKRA2 (ankyrin repeat family A member 2)
- ARFIP2 (ARF interacting protein 2)
- ARHGAP28 (Rho GTPase activating protein 28)
- ATXN2L (ataxin 2 like)
- BMP15 (bone morphogenetic protein 15)
- C14orf93 (chromosome 14 open reading frame 93)
- CALU (calumenin)
- CAPN9 (calpain 9)
- CASKIN2 (CASK interacting protein 2)
- CCL18 (C-C motif chemokine ligand 18)
- CD40 (CD40 molecule)
- CEP135 (centrosomal protein 135)
- CEP68 (centrosomal protein 68)
- CGREF1 (cell growth regulator with EF-hand domain 1)
- CLIP1 (CAP-Gly domain containing linker protein 1)
- CLU (clusterin)
- DDX28 (DEAD-box helicase 28)
- DENR (density regulated re-initiation and release factor)
- EDEM3 (ER degradation enhancing alpha-mannosidase like protein 3)
- ENSA (endosulfine alpha)
- FTSJ1 (FtsJ RNA 2'-O-methyltransferase 1)
- G6PC2 (glucose-6-phosphatase catalytic subunit 2)
- HNF4A (hepatocyte nuclear factor 4 alpha)
- IL22RA1 (interleukin 22 receptor subunit alpha 1)
- KCNMA1 (potassium calcium-activated channel subfamily M alpha 1)
- L1CAM (L1 cell adhesion molecule)
- LSM14A (LSM14A mRNA processing body assembly factor)
- MAU2 (MAU2 sister chromatid cohesion factor)
- MIA2 (MIA SH3 domain ER export factor 2)
- NOX4 (NADPH oxidase 4)
- NPRL3 (NPR3 like, GATOR1 complex subunit)
- NRF1 (nuclear respiratory factor 1)
- OXA1L (OXA1L mitochondrial inner membrane insertase)
- PPID (peptidylprolyl isomerase D)
- RECK (reversion inducing cysteine rich protein with kazal motifs)
- TBC1D1 (TBC1 domain family member 1)
- WASHC3 (WASH complex subunit 3)
- ZFAND5 (zinc finger AN1-type containing 5)
- ZKSCAN5 (zinc finger with KRAB and SCAN domains 5)
